# CRCGN015_MCF10A.TP53.M_24H:A14

Organism: Homo sapiens
Source: Harmonizome dataset Carcinogenome Chemical Perturbation Carcinogenicity Signatures
Set type: small molecule perturbation
Association: gene-small molecule perturbation associations by differential expression of gene following small molecule perturbation
Measurement: gene expression by L1000 assay

2-amino-5-(5-nitro-2-furyl)-1,3,4-thiadiazole 32.15 um perturbation at 24 h in MCF10A.TP53.M (Carcinogenome)

Increased expression (55):
TXNRD1, ZNF586, HMOX1, ZNF134, ZNF551, MELK, IGHMBP2, ZNF211, ZNF304, ACAA1, ZNF587B, ZNF419, LYRM1, TBPL1, CNRIP1, ZNF761, ZNF671, ZNF587, SYNGAP1, SQSTM1, DDX10, ADRB2, SLC25A32, AQP6, PSMB10,
RPIA, XPOT, AURKC, TAF1D, BIRC2, ALG3, ASAP1, TMEM208, LOC128125814, TOMM34, ODR4, COQ8A, ZNF562, NRBF2, RBM28, RBBP8, AGR2, ZNF8, SPOUT1, GOLGA7, CDC73, CNOT7, TEX10, EMC7, TP53BP1,
MFAP1, EDC4, BAG4, TICAM1, ZNF544

Decreased expression (38):
- TCTA (T cell leukemia translocation altered)
- ITGAE (integrin subunit alpha E)
- CCNB1 (cyclin B1)
- ANXA2 (annexin A2)
- HSPA8 (heat shock protein family A (Hsp70) member 8)
- HMG20B (high mobility group 20B)
- TUBB6 (tubulin beta 6 class V)
- BPHL (biphenyl hydrolase like)
- DDIT4 (DNA damage inducible transcript 4)
- BASP1 (brain abundant membrane attached signal protein 1)
- KDM3A (lysine demethylase 3A)
- NAGA (alpha-N-acetylgalactosaminidase)
- MTMR14 (myotubularin related protein 14)
- GRN (granulin precursor)
- ERBB2 (erb-b2 receptor tyrosine kinase 2)
- ANKRD10 (ankyrin repeat domain 10)
- DDB2 (damage specific DNA binding protein 2)
- IRF8 (interferon regulatory factor 8)
- PRSS23 (serine protease 23)
- CORO1A (coronin 1A)
- CD81 (CD81 molecule)
- RNF130 (ring finger protein 130)
- MAPK1 (mitogen-activated protein kinase 1)
- HOXA5 (homeobox A5)
- SPON2 (spondin 2)
- CCL5 (C-C motif chemokine ligand 5)
- CENPA (centromere protein A)
- MYO16 (myosin XVI)
- ST13 (ST13 Hsp70 interacting protein)
- TUBB2A (tubulin beta 2A class IIa)
- ATP11B (ATPase phospholipid transporting 11B (putative))
- BLVRB (biliverdin reductase B)
- DGCR6L (DiGeorge syndrome critical region gene 6 like)
- RBX1 (ring-box 1)
- CAB39 (calcium binding protein 39)
- LNPEP (leucyl and cystinyl aminopeptidase)
- CD9 (CD9 molecule)
- RAP2A (RAP2A, member of RAS oncogene family)
